Organism: Homo sapiens
Source: Harmonizome dataset Carcinogenome Chemical Perturbation Carcinogenicity Signatures
Set type: small molecule perturbation
Association: gene-small molecule perturbation associations by differential expression of gene following small molecule perturbation
Measurement: gene expression by L1000 assay

Increased expression (58):
PRR15L, CCNF, MYLK, CASP2, HERC6, NUDT9, ABCC5, STK10, LCN2, P4HTM, KDM5A, CXCL2, SSBP2, BAX, TLR4, NFKBIA, ATP11B, DDIT4, IFI6, EXOSC4, FZD7, PLSCR3, LOC128966570, HSD17B11, IKBKE,
LPIN2, ATF6, FASTKD5, CD302, HERC5, NUTF2, TIPRL, NINJ2, TCFL5, STRN3, NIBAN1, TBCCD1, PKN1, CARD8, WDR76, KIFBP, STT3A, SENP2, DYRK3, ACOT8, DNAJC15, ZNF652, IFI44L, GAS2, ATAD2,
EVL, MAGT1, PTPN12, GOLGA7, PTGES, FAM8A1, TREM1, JRKL

Decreased expression (50):
CD320, TM9SF3, SLC7A5, VAT1, CNDP2, IARS2, CCNB2, LDHD, CDC20, PKIG, OXA1L, ST6GALNAC2, CDKN1B, TARBP1, MAPK13, ADI1, PCNA, DUSP11, YME1L1, CAB39, MS4A12, EIF5, TRMT61B, RGCC, DHRS7,
HS6ST1, LRPAP1, ACLY, MUC2, RRP12, ARHGEF16, TP53RK, AQP8, LINC02854, TRIM36, GUCA2B, CRMP1, GRB2, STARD5, ACTR1B, ECSIT, MOB3B, RGS2, BCL2L11, TBC1D12, CLEC10A, GBA3, MAN2C1, CD177, DRC4

Set: CRCGN011_HEPG2_24H:H21
triamcinolone 5.02 um perturbation at 24 h in HEPG2 (Carcinogenome)
